ADRBK1 knockdown 96h MCF7
Homo sapiens, Enrichr library L1000 Kinase and GPCR Perturbations

Set type: genes differentially expressed after knockdown, knockout, mutation or overexpression of the named gene
Resource: https://clue.io/

Up-regulated or higher (300):
AAGAB, ABCC5, ADAM22, ADAMTS1, ADM2, ADRA2C, AIF1, AKR1C1, ALDOC, ANGEL2, ANXA2P2, ANXA2P3, APBB2, APOL1, APOL2, AQP5, ARFGAP3, ARHGAP29, ASTE1, ATG16L1, ATP5ME, AVPR2, BIRC7, BLK, BMP6,
BNIP3, BNIP3L, BRINP2, BYSL, BZW2, C14ORF56, C8orf44, C9orf40, CA5BP1, CACNA2D3, CALML4, CANT1, CASC3, CAST, CBX6, CCDC22, CCDC40, CCPG1, CD244, CDC14A, CDH11, CDH7, CDK7, CEACAM5, CETN3,
CFAP45, CFAP46, CIAPIN1, CIDEA, CIDEB, CLDN16, CLEC7A, CLOCK, CNOT1, COG2, COX7A2, COX7A2L, CREM, CST8, CTSD, CYRIB, DACH1, DAPP1, DCAF4, DCUN1D4, DHX29, DHX32, DNAH3, DNPH1, DRC11,
DRD2, DRD4, DTX3, DUSP21, DYRK1B, EBNA1BP2, EFHC1, EFNA2, EFNA5, EGF, ENY2, EPB41L4A, ERCC5, ESRRG, FAM106A, FASTKD2, FBXW10B, FCGR1BP, FFAR2, FH, FKBP14, FOLH1, FOLH1B, FRMD1, FRMD4B,
FSTL4, GABRB2, GFOD3P, GJD2, GLMN, GMFG, GNL3L, GOLGA6A, GORASP2, GOSR2, GTPBP4, GUSBP11, H4C7, HAUS4, HIGD1B, HLA-F-AS1, HMGA1, HMX1, HNRNPH2, HRH1, HS3ST3B1, HSPA12A, ICAM3, IFNA21, IFT122,
IGHD, IL2, IL5, INSR, INTS3, IQSEC1, ITGB1BP1, JPH3, KANSL3, KAT8, KCNQ3, KLF17P1, KLHDC3, KLHL3, KRIT1, KRT16, KRT4, KRT81, KRT8P12, KRTAP5-9, LAMP5, LAP3, LAT2, LIAS, LOC100287483,
LOC100506469, LOC100507619, LRRC37A3, LRRC37BP1, LSM7, LYRM1, MAGEB2, MBTD1, MCAM, METTL9, MIR600HG, MMP27, MRPL19, MRPS15, MYC, MYEF2, MYO1E, MYO7A, MYOM2, NAMPT, NCBP2, NDUFAF3, NOC4L, NOLC1, NOTCH1,
NOVA2, NPC1, NSUN7, NUCB2, ODC1, OPRD1, OR11A1, OR12D3, OR1F2P, OR2C1, ORC5, P2RX6, PARG, PARP3, PAX8, PCDHGA8, PCSK1N, PDHX, PDZRN3, PER1, PEX11A, PHGDH, PHYHIP, PKIG, PODNL1,
POLG, POLR2J4, POM121L2, PPAN, PPIA, PPP1CB, PPP1R2, PROS1, PRR5, PSME2, PUS1, PYGO1, RAB13, RAB14, RAE1, RBKS, RBM3, RBM7, RC3H2, REG1A, ROBO4, RPL27, RPL39L, RPL7, RPP40,
RPS15, RWDD2A, RXFP3, S100A3, SCARB1, SCML1, SCNM1, SEC16A, SEC22A, SEZ6L, SH3PXD2A, SHH, SLAMF8, SLC12A3, SLC13A3, SLC16A2, SLC29A3, SLC31A1, SLC4A1AP, SLC6A12, SLTM, SMARCA4, SMYD2, SNORA21, SNRPB2,
SPART, SPATA1, SPON2, SRD5A3, STAM2, STK39, SYNGR4, SYT12, TBP, TBX4, TCFL5, TFAM, TIAM1, TIMM17A, TIMM23, TMEM33, TNR, TOGARAM1, TOM1L2, TPBG, TPM4, TPSD1, TRAPPC11, TRAPPC2L, TRIB2,
TRIM2, TRMU, TRPC4, TSC22D3, TSPAN12, TTC27, TTI1, UBA52, UBAP2L, UGP2, UMOD, VPS26A, VPS50, WDR73, WDR77, WFS1, ZDHHC11, ZKSCAN8, ZNF280B, ZNF324B, ZNF345, ZNF451, ZNF629, ZNF672, ZSCAN12

Down-regulated or lower (300):
A1CF, ACAP2, ACOX3, ACOXL, ADAM19, ADCY9, ADRB1, ADRB3, AGAP2, AKAP6, ALDOAP2, ALG12, ANAPC1, ANKEF1, ANKRD36BP2, ANKRD40CL, ARHGAP1, ARHGAP35, ASCL2, ATP11A, AVIL, BMP15, BRDT, BTBD8, BTN2A3P,
C13ORF41, CACNA1A, CACNA1E, CACTIN, CAPZB, CBLL1, CCDC144A, CCDC82, CCN6, CCT8, CD5L, CD70, CDC25A, CDH20, CDKL5, CDY1, CELF3, CEMIP2, CFAP43, CFAP68, CHRNA5, CHRNB3, CLIP3, COL6A1, CPNE7,
CSN1S1, CTRB2, CUL5, CUX2, CYLC1, CYLC2, DEDD, DELEC1, DGCR5, DIAPH3, DNAH2, DNAJC13, DSC1, DTX4, DUOX1, DUSP3, DVL3, ECD, EHMT1, EIF2AK2, EIF4G1, ENTPD2, EREG, FAM90A1, FBXW7,
FGF5, FOSL1, FOXE3, FZD5, FZD8, GABRG3, GNA14, GPR137, GPR50, GPS1, GRIK4, GRM7, H2BC11, H2BC12, H2BC17, H4C6, H6PD, HDAC5, HDGF, HDGFL3, HGS, HMG20B, HOXC13, IFNA8, INHBC,
IQSEC2, ITGB1, JAK3, JPT2, KCND2, KCNK7, KCNV2, KDM5C, KIF25-AS1, KLHL22, KLRC4, KPLCE, LAMB4, LCE2B, LDHAL6B, LILRA1, LILRA3, LIMK1, LINC00837, LOC100127886, LOC100130354, LOC100505960, LOC220077, LOC399491, LOC57399,
LORICRIN, LRRC41, LZTR1, MAFF, MAG, MAP3K12, MAP3K9, MAPK1IP1L, MAST2, MBD3, MBL2, MBTPS2, MED20, MEP1A, MFN2, MIA2, MORC1, MPPED1, MPPED2, MST1, MTMR7, MTSS2, MVB12B, MYH1, MYO16,
MYO1A, MYO7B, NABP1, NAG18, NAP1L2, NCAPH2, NCLN, NPHP1, NRDE2, OCM2, OCRL, OR2J3, OR5I1, PAQR5, PATJ, PAXBP1, PBOV1, PCYT2, PDLIM7, PDX1, PHKA2, PHLDA1, PI4KA, PLCH1, PLCH2,
PLK1, PLK3, POMT1, PPEF2, PPIAL4A, PPP2R5E, PPY2P, PRO2012, PSMB6, PSMD7, PTGS2, PTPA, PTPN21, PUF60, QRICH1, RAB11FIP3, RAB9BP1, RAD23A, RAD51B, RARS2, RAX, RBMXL2, RGS17, RIPPLY3, RNF123,
RNF220, ROM1, RPL34, RPLP1, RPP25, RPS6KA6, RRP1B, RXRB, SBNO1, SEMA4F, SGCB, SH3GL2, SIRT4, SKIC2, SLC10A1, SLC16A8, SLC19A4P, SLC25A22, SLC25A30, SLC25A31, SLC26A6, SLC45A2, SLC4A3, SLC6A6, SLIT1,
SMG7-AS1, SMG8, SNAI1, SNRPF, SOX30, SPAM1, SPRYD7, SS18, STAP2, SV2B, SYCE1L, SYN2, TAF1C, TAF2, TAF4, TEDAR, TEF, TEX13A, TGFA, THNSL1, TIA1, TIGD6, TLL1, TM2D3, TM4SF5,
TMBIM6, TMEM109, TMEM132A, TMEM156, TNFSF11, TONSL, TRAM2, TRIM17, TRIM46, TRPA1, TRPM1, TSSK1B, TUBA3C, U2AF2, UBC, UBE2L3, UBXN6, UPK1A, UPK2, UTF1, VN1R1, WAC, WBP11, WDR33, WRAP73,
YY2, ZBTB18, ZBTB33, ZBTB7C, ZCCHC14, ZDHHC3, ZFHX3, ZFP2, ZFPL1, ZNF174, ZNF197, ZNF219, ZNF234, ZNF248, ZNF254, ZNF263, ZNF281, ZNF385D, ZNF41, ZNF512B, ZNF528, ZNF574, ZNF674, ZNF804A, ZPR1P1
